Gene list: RNF40 KD human GSE38173 sample 1386
Species: Homo sapiens
Database: Enrichr library Gene Perturbations from GEO
Study: GSE38173
Set type: genes differentially expressed after knockdown, knockout, mutation or overexpression of the named gene
Resource: http://www.ncbi.nlm.nih.gov/geo/

Up-regulated or higher (314):
A4GNT, ABLIM3, ACAD10, ACOT9, ACTG1P4, AKAP17A, ALKBH2, AMOTL2, AMY1C, ANP32E, AP2A1, AP3D1, APEH, APP, ARHGAP18, ARHGAP39, ARHGEF2, ATOSB, ATP2A2, B3GNT6, BAG6, BHLHE40, BLOC1S1, BRIP1, BRPF3,
CAD, CALR, CAMK1G, CAVIN3, CCAR2, CCDC107, CCDC88A, CCL20, CCN2, CCNG2, CCNO, CDK2AP2, CDRT15L2, CES1, CHP1, CIT, CLDN25, CLDN4, CLPTM1L, CLUH, COG8, COL6A1, CORO1B, COX7A2L, CRELD2,
CRIM1, CRIP2, CRISP2, CTSF, CTSZ, CXCL8, DAP, DDIT3, DDIT4, DDX41, DELE1, DERL2, DHODH, DKK1, DMXL1, DNAJB11, DNAJB9, DPM2, DPYD, DUSP2, DUSP5, DUSP9, DYNC1H1, EGR1, EHD4,
EIF1, EIF3D, EIF3F, EIF3G, ELMOD3, ELOF1, EPHB4, EREG, ESRRA, EXOSC6, EZH1, FAF1, FAHD2B, FBN2, FBRS, FGD2, FICD, FLJ42627, FLNA, FNDC3B, GADD45A, GAGE12D, GAGE12F, GAGE6, GAGE8,
GBF1, GCN1, GDF15, GDI1, GFPT1, GML, GPC5, GRHPR, GTF2IRD1P1, HELZ, HIRA, HMG20B, HSPA5, HYOU1, IBTK, IER3, IFITM4P, IGBP1, IL18R1, IL1B, IL33R, IL6, INTS3, ISOC2, ITFG2,
KCNV1, KDM4C, KLF2, KLF5, KLHL18, KRT81, LINC00901, LMAN2L, LMNB2, LOC644936, LONP1, LRRC38, LYSMD3, MAFG-AS1, MANF, MAP1S, MARCHF4, MBD6, MBNL2, MDFI, MFN2, MGAT1, MIR218-2, MIR299, MIR381,
MIR542, MIR583, MIR599, MIR610, MIR877, MIS12, MMP1, MOB1B, MRPL9, MRPS2, MSTO1, MTMR4, MTMR6, MVD, MYL9, MYO9B, NAA10, NANS, NAXD, NBEAL2, NDRG1, NDUFV1, NISCH, NOP53, NSDHL,
NT5DC3, NUCB2, NUP188, OAF, OR9A4, OS9, OTUD5, P4HB, PACSIN2, PDIA3P1, PDIA4, PELP1, PFKL, PIGT, PIK3C2B, PKM, PLEKHF1, PNPLA6, POLD2, POLRMT, POTEE, PP14571, PPAN, PPID, PPP1R15A,
PRMT7, PRSS45P, PSAP, PSMD11, PTTG3P, PTX3, QTRT1, RAB34, RAB36, RELA, RGMA, RHOG, RIPK2, RNA28S5, RNF31, RPL28, RPN1, RPUSD1, RPUSD4, RRP12, RUSC2, SARS1, SBF1, SCO2, SCYL1,
SDC2, SDC4, SDF2L1, SEC13, SEC16A, SEC22A, SEC23B, SEC24D, SEC61A1, SERPINH1, SERTAD1, SF3B3, SGPL1, SGSH, SHKBP1, SIAH2, SLC25A6, SLC2A6, SLC35B1, SLC39A14, SLC3A2, SLC47A2, SLC4A2, SLC52A2, SLFN11,
SMARCA5, SNAPC2, SND1, SNHG1, SNHG10, SNHG14, SNHG3, SNHG5, SNHG7, SNORA16B, SNORA71E, SNORD3D, SNTA1, SNX17, SPINDOC, SRP68, SRPRA, ST20, ST3GAL4, STIP1, STRIP1, STX5, SURF4, SYVN1, TAB2,
TAF15, TERT, TGFB1I1, THOP1, TKT, TMCO1, TMEM214, TMEM41B, TMEM50B, TNIP1, TNIP2, TRIB3, TRIM16L, TRIR, TRPV2, TSFM, TSR3, TUBB3, TXNDC11, U2AF1, UBE3B, UCKL1, UNC5C, USH1G, USO1,
WARS1, WDR25, WFS1, WIPI1, WNT10B, XBP1, YJU2B, ZFAND2A, ZFP36L1, ZFPL1, ZIC5, ZNF581, ZNF584, ZPR1

Down-regulated or lower (286):
MRPL13, ZNHIT6, DERA, ZNF534, H2BC12, PSMA4, GNG10, TCEAL8, CAND1, NLRC5, CRISPLD2, TMEM14A, ANKRD46, ZNF774, GPD1L, CDH11, RILP, TUBA4A, HSBP1, THAP10, HMMR, CLOCK, IL13RA1, LOC100128398, LBP,
CTSO, CCNH, CRIPT, SULF1, PIGK, SV2A, WASHC3, SPTSSA, NDC80, HLA-DMA, DDAH1, GLT8D2, ANAPC10, MPDZ, CHMP2B, GTPBP4, MMD, RERGL, CDKN3, DDX10, FOXC1, SNHG9, DTWD1, CMC1, NECAP1,
GALC, IVD, COPS4, ABCA1, TMEM119, YME1L1, STK3, ICMT, WNT5A, COA5, GNG11, PSMD12, ADAMTS15, NR4A2, KLHL27, PTS, LPIN1, SPIN1, TLCD3B, COL3A1, MPHOSPH8, LACTB2, CPT1C, CWC15, SRR,
SRGN, SHISA2, SNORD9, HIGD1A, CREM, SERBP1, TENT5A, HLA-DRA, RTL10, TTTY16, VPS35, WDR41, YEATS4, OIP5-AS1, ELOVL6, UBE2N, CHAC2, H1-2, MEDAG, ABHD10, NNMT, CALM1, EMP1, COL1A1, DTD2,
KYNU, GET1, ANGEL2, IFI44L, CYB5D2, UQCRBP1, LEMD3, TMEM100, SMAD6, FSAF1, RAD23B, RIDA, PLSCR1, COL8A1, RNF170, CDC26, TEX30, NUCKS1, H3-3B, FBXL20, SNORA11D, TMEM59, C5AR1, PLPP3, RGL1,
CAMK2G, PDE7B, PBK, BCL3, VCAM1, GINM1, FAM43A, AKR1B15, TMEM126B, PDE1C, PLEKHH3, MCM6, MTREX, PTPRJ, ARL6IP1, MAGEF1, ATP6V1A, DNAJA1, ASAP3, GFM1, PSMG2, PGM2, PRMT3, CNN3, TMX4,
BPNT2, SNIP1, SDSL, ANO8, PRSS23, AKR1B10, CPT2, SRSF7, CBX6, PHTF1, SAA2, UQCC5, CEBPD, MT1X, MIR16-1, TRIM51, LYRM1, ANGPTL2, CDCA8, ARV1, CEMIP, POGLUT3, ELF3, BCHE, CYBA,
ATPAF1, ALDH9A1, FZD4, C7orf25, MCUB, THOC7, S100A3, MED4, BRIX1, HLA-DMB, SPANXA2, FAM162B, NQO2, OGA, PDK4, CD7, GINS3, PIK3C3, BBS4, EFEMP1, GLYR1, LRRC15, SESTD1, RNF40, MAPRE1,
TPMT, IFT74, BUB1B, MLLT11, C1GALT1, PARP4, FAM111A, PNMA2, AAMDC, TIMM8A, OXCT1, RNASET2, GLS, GMDS, GPAM, PSRC1, TFAM, GCLM, SPARC, GMNN, LMBR1, HCP5, TBC1D19, SUDS3, RRM1,
FCRLB, COLEC12, ZMYM4, BNC2, BNIP3, CYP1B1, TAF12, PCDHA4, ABHD17C, OARD1, TM4SF1, CRYZ, VPS4B, IFT25, AK6, DYNLT1, MAFB, ADAMTS5, HOXA5, NDFIP2, ITPRIPL2, CEMIP2, CKS2, MT1M, ALG6,
RBM15, DHRS3, TWIST1, ATP1B1, RASD1, PGRMC1, TTC19, NTNG1, SNORA79, CKAP2L, BEGAIN, TSLIG2, SOCS1, SRSF3, KLHDC3, MIS18BP1, KCNJ2, CSGALNACT1, LOC100128288, CPE, CHMP1B, FGF7P6, ZSWIM6, SEL1L3, COL5A2,
CAP2, TPRKB, DENND10, TSPYL1, ZHX3, SNORD80, COA6, SMYD2, RYBP, ENPP2, ANKIB1
